Monocyte U937-Cas9 Wt Irf2Ko GSE132178 1
Homo sapiens, Enrichr library RNAseq Automatic GEO Signatures Human

Study: GSE132178
Set type: genes differentially expressed between conditions of a GEO RNA-seq study

Up-regulated or higher (250):
ABC13-47488600E17.1, ABCG1, AC002985.3, AC004556.1, AC112497.1, ACTL10, ACTL8, ADAM15, ADAR, ADGRB2, ADGRE2, ALDH16A1, AMER1, ANKRD44, ANKRD52, ANO7, AP000275.65, APLN, APOBEC3A, ASPNAT, ATAD3A, BICDL1, BLACE, BOP1, BORCS8,
BST2, C2CD2L, C2orf81, C3, CAPG, CBX6, CCDC124, CCL23, CD300C, CD52, CDH22, CDR2L, CH17-264B6.4, CHST13, CIMAP1B, CISD3, CLN6, COMMD4, CPNE5, CPNE7, CTD-2192J16.22, CTSD, CTXN1, CUEDC1, CYP1A2,
DAND5, DBN1, DCHS1, DHCR24, DLX2, DMTN, DRD4, DUS3L, DUSP23, DUSP5, EFNB1, EGFL7, ELFN1, EMILIN2, EPHB2, ESRRA, ETV4, ETV5, EXOSC4, EXTL3, FAHD2CP, FAM219A, FAM222A, FAM47E-STBD1, FBF1,
FBXL6, FCER2, FGL2, FOSL1, GAL3ST4, GATD3, GLYCTK, GNA11, GNAZ, GPR84, GRIK3, H2BC18, H2BC5, H2BC7, H3P16, HCG27, HGH1, HIC1, HPS6, HS3ST2, IFIT2, IGHVII-30-43, IL17RC, IL18BP, IL2RB,
ITGA3, ITGA7, ITGAL, ITPA, KCNAB3, KIR3DX1, KLHL25, KRT86, LGALS12, LGALS9B, LILRA1, LILRA2, LILRB1, LIME1, LMNB2, LRWD1, LSP1, LY6E, MALL, MAP3K14, MARCHF3, MARCKSL1, MBD3, MFSD12, MIEF2,
MIR1199, MMP15, MOSPD3, MRPL12, MRPL41, MT1E, MT2A, MTLN, MYO5C, NCDN, NCF1C, NCS1, NFKBIB, NPTXR, NT5DC2, NUTM2D, OAF, OGFR, ONECUT3, OPLAH, ORAI2, PANO1, PAX5, PCYT2, PDXP,
PGAP3, PHLDA2, PHOSPHO1, PITX1, PLXNB1, PLXNB3, PODXL2, POLD4, POLR1G, POU2F2, PPAN-P2RY11, PPP1R9B, PRELID1, PRR22, PRR5, PRRT3, PSMG3, PTAFR, PTGES2, PTPRU, PUS1, PVRIG2P, PWP2, PYCR3, RAB3IL1,
RANGAP1, RDH16, RGL4, RIMBP3B, ROR2, RP11-231C14.4, RP11-435I10.4, RP5-1021I20.4, RPS10-NUDT3, RPS2P4, RRP7A, RRP9, RTBDN, S100A9, SAC3D1, SACK1G, SAMD1, SCO2, SDC4, SDF4, SEMA4D, SERINC2, SH3BGRL3, SIGLEC17P, SIPA1L3,
SIRPB1, SLAMF8, SLC16A3, SLC27A3, SLC38A10, SLC39A3, SLC52A2, SMG1P4, SNX22, SPINDOC, SQOR, SRCAP, SSPOP, STAT1, STIMATE, STON1, SUCNR1, SYN3, SYT5, TASOR2, TBC1D10B, TBKBP1, TCF20, TEDC1, TEX22,
THOP1, TMEM120B, TMEM132B, TMEM141, TMEM145, TMEM223, TMPRSS4, TNPO2, TNS2, TOMM40, TRPM2, TYROBP, U2AF2, UBALD1, ULK4P1, VPREB3, VWA7, WDR4, WNT7B, XPO6, XRCC3, YWHAQP5, ZC3H12A, ZFYVE26, ZNFX1

Down-regulated or lower (250):
ABHD17B, ABHD3, AC004057.1, AC068522.4, AC069282.6, AC090804.1, ACAD11, ACAP2, ACSM3, ADD3, ADH5, AKAP7, ALCAM, ALPK1, ANKRA2, ANKRD13A, ANXA2R, APOBEC3G, APOL2, ARL5B, ATP10D, BEST4, BLNK, BLOC1S5, BRIP1,
BTN2A3P, BTN3A1, BTN3A2, BTN3A3, C4orf33, C8orf44, CAB39L, CARD16, CASP1, CASP4, CASP7, CCN3, CCN6, CCNB1IP1, CD69, CDK8, CLDN12, CNBD2, CSGALNACT1, CTBS, CTSO, CTSS, CYTL1, DAP3P2, DDX60,
DDX60L, DHRS3, DHRS7, DMXL2, DNAJC25-GNG10, DPYSL3, DTX3L, DYNC2LI1, EEF1A1P13, EGLN1, EIF2A, EIF2AK2, EPS8, ERAP1, ERAP2, ERLEC1, ERO1B, FAM111A, FBXO8, FCHO2, FLT3LG, FRG1BP, FRMD6, GBP3, GCA,
GIMAP1, GIMAP2, GLRX, GNPTAB, GPCPD1, GPR65, GPRASP2, GRIP1, GTF2H2B, HELZ2, HERC5, HERC6, HLA-B, HNMT, HSD17B11, HSPA13, HTRA1, IDNK, IFI35, IFI6, IFIH1, IGIP, IL12RB1, IL15RA, IRF2,
IRF4, KBTBD11, KCNE3, KDM1B, KIF26B, KLHL24, KRCC1, L3MBTL3, LMBRD1, LYSMD3, LYSMD4, MANBA, MCCC1, MCEE, ME3, MEF2C, MLLT3, MMGT1, MPP1, MX1, MYNN, NACA, NACA3P, NAP1L1, NCALD,
NEK7, NIPSNAP3A, NKX3-1, NPC2, NREP, NRXN3, NSUN3, OAS1, OAS2, OAS3, OPTN, PABPC3, PALLD, PANK2, PARP14, PARP8, PATE2, PDE8B, PDIK1L, PFN1P1, PHF11, PIERCE2, PIP5K1B, PJA2, PRIMPOL,
PRKACB, PRKCQ, PSMB9, PSMC1P1, PSME1, PSME2, RAB2B, RAB4A, RALB, RALGPS2, RBMX2, RFX3, RGPD2, RIGI, RNASEL, ROS1, RP11-111K18.1, RP11-155G14.5, RP11-214N16.2, RP11-49K24.6, RP3-395C13.1, RP4-592A1.2, RPL18AP3, RPL23AP24, RPS3AP49,
RPS4XP6, RPSAP19, RRM2B, SAMD9, SAMD9L, SAMTOR, SCARB2, SDCCAG8, SEL1L, SELL, SERPINB8, SHFL, SKIC3, SLC18A1, SLC44A1, SLC4A5, SNTB2, SOAT1, SOHLH2, SORD2P, SPIN1, SRPK2, SYCP2, TAPBP, TAX1BP1,
TBC1D32, TBCC, TDRD7, TFEC, TGDS, TGFBR2, THAP6, TIA1, TIAM1, TICAM2, TLR5, TMEM168, TMEM71, TMLHE, TNFRSF19, TPST1, TRIM22, TRIM23, TRIM34, TRIM5, TSC22D3, TXNIP, UBA7, UBE2L6, USP18,
VAMP4, VIM, WDR5B, YPEL5, ZMYND12, ZNF12, ZNF140, ZNF248, ZNF260, ZNF383, ZNF416, ZNF419, ZNF518A, ZNF529, ZNF547, ZNF548, ZNF549, ZNF550, ZNF558, ZNF569, ZNF616, ZNF776, ZNF92, ZRANB3, ZSCAN5B
